Organism: Homo sapiens
Source: Enrichr library LINCS L1000 Chem Pert
Set type: genes differentially expressed after treatment with a drug or compound
Resource: https://clue.io/

Up-regulated or higher (144):
ATG9A, CCHCR1, ITPR1, EML3, EP400, HLTF, C11orf71, ARHGEF15, ATP11A, ANKRA2, CTBP1, DDX28, CNPY2, HSPH1, CA12, INTS3, ITGB3, CLN3, CCL25, ARHGEF3, SMC1A, CCDC106, C11ORF48, CYLD, LOXL3,
ASRGL1, SORBS3, APEH, HLF, HNF4G, ARID5B, AP1M2, AASS, LAP3, SYK, APBB2, ACO2, ALDOB, SH3BP5, VWA7, GPR22, EP300, PKP3, GLP2R, CACNG4, BTG3, FBL, CLDN7, AKR1B1, ERLIN1,
HEBP1, VAV3, CDC40, CAPZA2, ABCA5, ARHGAP19, HIGD1B, GPR107, NAXD, BATF, ITCH, CEP83, DNAI2, TMEM258, EDA, AZGP1P1, LYRM1, PTK2B, ZNF586, AMZ2, AMT, CASP1, IGHM, AHNAK, PMPCA,
JPT2, LOXL1, RHOV, EN1, DERA, KLHL21, ARHGAP35, MPIG6B, FOXC2, CD84, CACNG5, PMM2, ELOVL2, AGK, HOMER2, AK2, POLD4, HEMK1, XPNPEP2, BAP1, CD81, AGO2, REG1CP, COL1A1, NREP,
ADH5, UBQLN2, ESR1, DPM2, HSP90B1, CFH, MELK, CDHR1, UTP14A, DPYSL3, BSPRY, DCLK1, FAM149B1, ERGIC3, ATP2C1, NFE2L2, ALDH3A1, SYNGR3, CREB3L1, BCR, APOE, EIF6, NR2F6, DDX18, CHMP1B,
BCLAF1, PHGDH, ST3GAL6, DSG2, PNLIPRP2, DICER1, APIP, ARHGAP33, ANKRD12, DGCR11, FN1, EDEM3, CST8, ADRA2A, NOTCH1, ARHGAP22, HDC, UBE2C, CD44

Down-regulated or lower (43):
- HTR3A (5-hydroxytryptamine receptor 3A)
- RAB3GAP2 (RAB3 GTPase activating non-catalytic protein subunit 2)
- KIF3B (kinesin family member 3B)
- DOCK9 (dedicator of cytokinesis 9)
- GFPT1 (glutamine--fructose-6-phosphate transaminase 1)
- STAT5B (signal transducer and activator of transcription 5B)
- TMT1A (thiol methyltransferase 1A)
- ATP8B2 (ATPase phospholipid transporting 8B2)
- L1CAM (L1 cell adhesion molecule)
- TEAD3 (TEA domain transcription factor 3)
- SMNDC1 (survival motor neuron domain containing 1)
- EGFR (epidermal growth factor receptor)
- ABCE1 (ATP binding cassette subfamily E member 1)
- ALDOA (aldolase, fructose-bisphosphate A)
- DTX2 (deltex E3 ubiquitin ligase 2)
- CCKBR (cholecystokinin B receptor)
- TRAM2 (translocation associated membrane protein 2)
- IFNW1 (interferon omega 1)
- SOX11 (SRY-box transcription factor 11)
- BAIAP3 (BAI1 associated protein 3)
- PLEKHH3 (pleckstrin homology, MyTH4 and FERM domain containing H3)
- PRR16 (proline rich 16)
- LPGAT1 (lysophosphatidylglycerol acyltransferase 1)
- COPB2 (coat protein complex I subunit beta 2)
- PLCB3 (phospholipase C beta 3)
- CA4 (carbonic anhydrase 4)
- SLC26A1 (solute carrier family 26 member 1)
- PRMT8 (protein arginine methyltransferase 8)
- IL16 (interleukin 16)
- JADE2 (jade family PHD finger 2)
- LAMB4 (laminin subunit beta 4)
- RREB1 (ras responsive element binding protein 1)
- CLEC1B (C-type lectin domain family 1 member B)
- KAZALD1 (Kazal type serine peptidase inhibitor domain 1)
- ALDH9A1 (aldehyde dehydrogenase 9 family member A1)
- HDAC6 (histone deacetylase 6)
- PPIA (peptidylprolyl isomerase A)
- NABP2 (nucleic acid binding protein 2)
- HTR2C (5-hydroxytryptamine receptor 2C)
- OPRM1 (opioid receptor mu 1)
- KIAA0509
- AURKA (aurora kinase A)
- MTCL1 (microtubule crosslinking factor 1)

Set: CPC010 HT29 6H-BRD-A18411371-10.0
